# SMARCD2

Organism: Homo sapiens
Source: Harmonizome dataset CM4AI KOLF21J CRISPRi Gene Perturbation Atlas
Set type: gene perturbation
Association: gene-gene perturbation associations by differential expression of gene A following perturbation of gene B
Measurement: gene expression by RNA-seq

SWI/SNF related, matrix associated, actin dependent regulator of chromatin, subfamily d, member 2. The protein encoded by this gene is a member of the SWI/SNF family of proteins, whose members display helicase and ATPase activities and which are thought to regulate transcription of certain genes by altering the chromatin structure around those genes. The encoded protein is part of the large ATP-dependent chromatin remodeling complex SNF/SWI and has sequence similarity to the yeast Swp73 protein. Alternatively spliced transcript variants encoding different isoforms have been found for this gene. [provided by RefSeq, Jul 2008] (NCBI Entrez Gene Database, 6603)

Increased expression (279):
FGF23, HCST, TSKS, SDSL, NDP, EIF3CL, CLDN23, OR56A3, C1QL3, AWAT1, CBX8, WFDC8, GOLGA6L4, MORC1, TNR, EDN1, PRELP, CARD18, LCN15, GIPC3, TMC2, PHOX2A, SFTA2, WNT2, SYCE3,
RAMP3, NLRP7, MZB1, SPACA4, NWD2, APLN, HBA1, CLEC19A, SLC39A12, CFAP20, EPHX1, PCDHGB3, DDN, WDR81, ZNF492, ADGRE3, CELF3, OR51A7, PTGER2, OR2A42, EHD4, HES5, UNC13C, DMRTC1B, CEP295NL,
TEX53, MISP, B3GALT2, NPIPA8, TMEM121, PTGER4, DEFB124, NPB, UBA7, SPP2, PLK5, SLC37A2, C3orf22, GUCY2D, GDNF, FDPS, SLC30A2, GRIA2, SP7, PTGFR, CYP4F12, RASSF1, ATOH7, SFTPB, CCDC38,
STRIT1, ROPN1B, CAPN9, LDB3, KRT83, ACSL4, HSPA6, ARMCX5-GPRASP2, TBX10, GATA2, PRDM7, CCDC42, LRRC73, GBP6, ELFN2, HTD2, ZNG1B, H4C14, H2AC12, H2AC19, LY6L, CLEC20A, CFAP276, TMEM273, CCDC190,
MSANTD5, CCN5, PGAP6, SAMD12, BLNK, RAB41, LIPJ, FPR2, SLC22A11, SLC22A10, SLC22A14, SLC22A16, PET117, PLVAP, GJA5, OR5P3, FAM187B, OAS3, KLHL31, ARL5C, CCR8, CLSTN1, SLC12A3, RASAL3, MYH13,
IL5, GPATCH8, GGACT, CXCL16, CYP3A4, MEOX1, COL6A3, FOLR1, OR11G2, ITGB2, PTPN20, DNAJC22, UTS2R, FSHR, ACSM1, EGR2, SPRN, GDPD3, PIK3C2G, GSTA2, CLCA1, IDI2, GLT6D1, RNF222, INCA1,
ZIM2, RHBDD3, ARMCX2, PATE4, HOPX, CHRFAM7A, RNASE11, LCN6, ANKRD61, CXCR5, VNN2, CDC20B, AMIGO1, CST7, KDM8, KCNK4, KIAA1549, KCNC2, IL1A, PHOSPHO1, VWA7, APOD, C2CD4A, LRCOL1, IL17REL,
SERPINB11, HSD11B1, FOCAD, GPRC6A, SERPINB7, IRX5, C5orf46, PSEN1, NLRP3, VWC2L, ZNF641, FKBP1C, WFDC13, EOMES, ITGAD, ST8SIA2, SLC36A3, SETD9, METTL21C, PATL2, EBI3, SPDEF, POU4F1, GCM1, IL10RA,
GRAP2, RBBP8NL, ORM2, PIK3R6, CACNA2D4, CLEC1A, FLRT3, TMEM86B, C11orf86, KCTD5, IL17B, INVS, SPTA1, ADAM29, MEST, IL33, ANGPTL5, PRSS55, AGO4, PCBD2, PROM2, CDH2, HSD17B11, CDC42EP3, NAALADL1,
RIC8A, ZNF69, APELA, UBA1, GNAI1, PIPOX, NEK7, ANKRD50, SYCP3, SKIDA1, PLEKHM3, ZNF664, KPNA2, STAMBPL1, IRS4, CSNK2A2, TRAPPC2B, LAMA4, TUBB6, NR5A2, SLC13A4, TTC8, SMIM10L1, CSNK1G3, RBM4B,
NFKBIL1, ZNF407, ADH5, TOPORS, EMC1, CRYZ, C5orf15, DTL, TERF1, ERI1, RRM2, TBC1D9B, TMX4, AMMECR1, SCARB1, GP6, VTI1A, EGR1, AMBRA1, SH2D3C, PRDM4, SEMA6C, CPSF3, CACNA1H, KBTBD6,
CREB3L2, EIF4ENIF1, CNKSR1, DERL3

Decreased expression (118):
ALK DNAI1 STXBP2 FAM78A SCTR ZNF319 OR2B6 ZNF469 AK8 ADH4 ZNF467 RUFY3 PDCD4 DES PLXDC1 NUDT5 ASCL3 NRG1 MYO16 LONRF2 ANKS6 CORO2A PRR29 ZC4H2 BHLHE40
UBE2H UMAD1 CRLS1 DGKH MARVELD1 RNF5 CSNK1A1 RIBC1 SMIM14 PIWIL4 ADPRH CNGA1 ZNF490 CSGALNACT2 IGBP1 MINAR2 CDC42EP4 CEND1 DUSP29 CHST6 RTBDN CD200R1 SLC11A2 IGFBP7 SIX3
PTPRB SPMIP10 TMBIM4 DUS2 CCDC184 C15orf61 P2RX2 FOXM1 VEPH1 SLC23A2 CERS5 DUT NGF MYO1H ITGA5 TIMP1 CD82 ZNF623 PCDHGA8 HNMT ORC1 RBFA NAP1L2 CNOT10 COA3
TIGD6 SMARCD2 SRSF10 PRPF38B TXNDC17 RDH16 RPL12 PLD3 CLDN1 ERCC2 JKAMP PIP5K1B SHROOM2 HIGD2A NOC4L DCLRE1A SEZ6 CNTNAP3 ACSL6 TMEM114 FNDC5 ULBP3 ACKR4 CCDC126 APOC1
TAF4B KYAT1 LITAF ZNF74 CREB3 IZUMO2 MARCKSL1 WDR37 RAB5B GRN CLVS1 CACNG5 PAFAH2 NPIPB13 ZNF76 PNPLA3 CDK5R1 MAZ
